Organism: Homo sapiens
Source: Harmonizome dataset Tahoe Therapeutics Tahoe 100M Perturbation Atlas
Set type: drug perturbation
Association: gene-drug perturbation associations by differential expression of gene following drug perturbation
Measurement: gene expression by RNA-seq

Increased expression (100):
PDE4D FNDC3B NAMPT FN1 CD55 TRIO SIPA1L1 GRB10 DPYD DST NHS USP34 LOX PSD3 RBM39 ITPR1 IGFBP3 GPC6 ABCA1 HMGA2 CAMK1D CD44 RICTOR RAI14 KYNU
AKAP13 FAM20C ANKRD28 EXT1 NEDD4L CSGALNACT1 SOD2 HIVEP2 SRGAP1 CDH13 KDM2A JMJD1C PARD3 TAS2R14 FAM107B ITGA2 KDM3A ATP13A3 AKAP12 UBR5 PITPNC1 VMP1 NR3C1 OXSR1 ETV6
AGAP1 HERC4 ATXN1 MSRB3 LHFPL2 ZEB2 ABL2 EHBP1 SYT1 NTN4 IMMP2L ARIH1 MAGI2 COPA ZFAND3 RAD51B RAB1A FNIP1 RERE AOPEP ERRFI1 DYNC1H1 GLCCI1 MECOM PALM2AKAP2
IQGAP1 EFNA5 MBNL1 EXOC4 RUNX2 FAM13A LPP EDIL3 INPP4B OSMR SLC5A3 PRELID2 KMT2C MACF1 HSPA5 HDAC9 HDLBP ZSWIM6 TFPI ELL2 NF1 COL12A1 SEC31A LTBP1 GOLGA4

Decreased expression (100):
- GAPDH (glyceraldehyde-3-phosphate dehydrogenase)
- MT2A (metallothionein 2A)
- TMSB10 (thymosin beta 10)
- FTL (ferritin light chain)
- VIM (vimentin)
- RPLP1 (ribosomal protein lateral stalk subunit P1)
- RPS19 (ribosomal protein S19)
- RPS6 (ribosomal protein S6)
- RPL35A (ribosomal protein L35a)
- RPS8 (ribosomal protein S8)
- RPL23 (ribosomal protein L23)
- PTMA (prothymosin alpha)
- RPS12 (ribosomal protein S12)
- RPL36 (ribosomal protein L36)
- RPLP2 (ribosomal protein lateral stalk subunit P2)
- RPL37A (ribosomal protein L37a)
- HMGA1 (high mobility group AT-hook 1)
- FTH1 (ferritin heavy chain 1)
- RPL34 (ribosomal protein L34)
- RPL31 (ribosomal protein L31)
- RPS29 (ribosomal protein S29)
- EIF1 (eukaryotic translation initiation factor 1)
- RPL32 (ribosomal protein L32)
- NDRG1 (N-myc downstream regulated 1)
- RPS21 (ribosomal protein S21)
- RPL28 (ribosomal protein L28)
- B2M (beta-2-microglobulin)
- RPS23 (ribosomal protein S23)
- RPL12 (ribosomal protein L12)
- RPL9 (ribosomal protein L9)
- RPS25 (ribosomal protein S25)
- HSP90AA1 (heat shock protein 90 alpha family class A member 1)
- RPS24 (ribosomal protein S24)
- RPL11 (ribosomal protein L11)
- RPL19 (ribosomal protein L19)
- RPS13 (ribosomal protein S13)
- RPS17 (ribosomal protein S17)
- POTEF (POTE ankyrin domain family member F)
- RPS11 (ribosomal protein S11)
- RPL17-C18orf32 (RPL17-C18orf32 readthrough)
- RPL5 (ribosomal protein L5)
- ANGPTL4 (angiopoietin like 4)
- RPS27 (ribosomal protein S27)
- RPS16 (ribosomal protein S16)
- P4HB (prolyl 4-hydroxylase subunit beta)
- RPL30 (ribosomal protein L30)
- LGALS1 (galectin 1)
- EGR1 (early growth response 1)
- SERPINE1 (serpin family E member 1)
- RPL37 (ribosomal protein L37)
- MARCKS (myristoylated alanine rich protein kinase C substrate)
- RPS5 (ribosomal protein S5)
- RACK1 (receptor for activated C kinase 1)
- TPT1 (tumor protein, translationally-controlled 1)
- ATP5MC2 (ATP synthase membrane subunit c locus 2)
- RPS3 (ribosomal protein S3)
- S100A10 (S100 calcium binding protein A10)
- PFN1 (profilin 1)
- S100A9 (S100 calcium binding protein A9)
- SEC61G (SEC61 translocon subunit gamma)
- RPL35 (ribosomal protein L35)
- LOC112694756 (uncharaterized LOC112694756)
- RPLP0 (ribosomal protein lateral stalk subunit P0)
- TIMP1 (TIMP metallopeptidase inhibitor 1)
- RPS14 (ribosomal protein S14)
- RPL7A (ribosomal protein L7a)
- RPL38 (ribosomal protein L38)
- GPRC5A (G protein-coupled receptor class C group 5 member A)
- HLA-B (major histocompatibility complex, class I, B)
- PKM (pyruvate kinase M1/2)
- IFITM3 (interferon induced transmembrane protein 3)
- RPL18 (ribosomal protein L18)
- RPL15 (ribosomal protein L15)
- G0S2 (G0/G1 switch 2)
- RPL27A (ribosomal protein L27a)
- RPL26 (ribosomal protein L26)
- RPL13A (ribosomal protein L13a)
- ACTG1 (actin gamma 1)
- GSTP1 (glutathione S-transferase pi 1)
- IER3 (immediate early response 3)
- COXFA4L3 (cytochrome c oxidase associated subunit FA4L3)
- IFI6 (interferon alpha inducible protein 6)
- UQCRB (ubiquinol-cytochrome c reductase binding protein)
- RPL7 (ribosomal protein L7)
- ATP5F1E (ATP synthase F1 subunit epsilon)
- RPS20 (ribosomal protein S20)
- RPS15 (ribosomal protein S15)
- RPS10 (ribosomal protein S10)
- S100A6 (S100 calcium binding protein A6)
- MT1X (metallothionein 1X)
- TPI1 (triosephosphate isomerase 1)
- SLC38A1 (solute carrier family 38 member 1)
- RPS27A (ribosomal protein S27a)
- COXFA4 (cytochrome c oxidase associated subunit FA4)
- RPL8 (ribosomal protein L8)
- RPL27 (ribosomal protein L27)
- UBA52 (ubiquitin A-52 residue ribosomal protein fusion product 1)
- COX4I1 (cytochrome c oxidase subunit 4I1)
- YBX1 (Y-box binding protein 1)
- VDAC1 (voltage dependent anion channel 1)

Gene set: Perindopril (erbumine)_NCI-H1792
Perindopril (erbumine) perturbation in NCI-H1792 cell line (Tahoe Therapeutics)
